Gene list: Genes Down-Regulated In Foxp2/Olfm3-expressing Neurons Of zQ175DN Vs WT PMID32681824
Species: Homo sapiens
Database: Enrichr library HDSigDB Human 2021
Study: PMID:32681824
Set type: gene signatures collected for Huntington's disease research
Resource: https://www.hdinhd.org/

Genes (444):
EPB41, TLE4, BAIAP2, MPC1, ARHGEF3, CD47, STAG1, CDH9, MAPK1, CAMK2A, CBFA2T3, STXBP5, ANKIB1, CYP46A1, DIP2B, MAN1A2, TLL1, PRKD1, N4BP2L1, SGCD, MDGA2, TMOD1, ATF6, TMTC2, FUBP1,
PELI2, CALM2, ZNRF1, TNIK, GPATCH8, WSCD2, NOL4, NGEF, GOLGB1, KIRREL3, ELAPOR1, RXRG, NYAP2, PKIG, ADCY3, CPE, OXR1, RGS9, CELF1, ZNF280D, GPR158, TTYH3, ATP6V0B, BCL11B, ATP8A1,
PDZD2, HS3ST5, RHOBTB2, DIAPH2, PPP1R2P1, SEZ6, TENM4, ATP2B1, CACNB2, PMEPA1, SYTL5, GRIK2, FGF14, TAC1, PCDH15, BRINP1, CDK17, PDE4A, PRKCB, CNKSR2, CNTNAP3C, DCLK1, LMO2, TACC1, NEBL,
FNIP2, SSBP4, BACH2, SPON1, PDE4B, PCLO, GAD2, MEST, ARPP19, CARMIL1, PPP1R1A, HS6ST2, SEMA5B, PDE10A, TMEM191C, EPHA4, PCSK2, SORCS2, SORCS1, KANK3, HNRNPDL, ZBTB11, CDH11, KCNAB1, GAREM1,
ATP2A2, BSN, LMTK2, OXCT1, SORL1, PTPRN2, ZC3H12C, CHN2, PTPN5, TTC3, ATP2C1, UBASH3B, USP28, TEF, SCN1A, BBS9, NECAB1, SLC44A5, JPH4, NIN, SERPINE2, EPHA7, DIP2C, PCDH7, GALNT17,
ZNF385B, ABAT, COL27A1, RNF150, PENK, CA11, TBC1D8, MAP3K13, DLG1, PBX1, NMNAT2, MBNL2, MACROD2, TTYH1, FRMD4B, CA10, HDAC9, OSBPL8, AFF4, UPF3B, GPC6, CALM3, ADCY5, PPP2R2A, LRRK2,
SEC14L1, PER2, WASF1, PCBP3, RAMP1, ADARB2, GABRA2, CNTN4, PTPRM, NELL1, GLS, PTPRG, ALK, NEDD4L, SNX25, CST3, PLP1, BRK1, TPM1, CELF5, HERC1, GAD1, CRACDL, CADM2, SLIT3,
MARK2, CHST11, RPS6KA3, CKB, SLC22A3, TNRC6C, C2CD5, RYR3, ZRANB2, EGFEM1P, LRRC4C, SEMA6D, KIAA1549L, ADGRB2, PTK2B, BRAF, STRIP2, SIK2, GPR63, RAP1GAP, RASGEF1A, PLCXD3, AKAP9, RGS7BP, CNTNAP3B,
OTOF, CAMKV, NRXN3, PAM, RANBP2, CACNA2D3, STRN, MEIS2, SLC25A25, NF1, EXT1, CLSTN3, KCNK2, DLGAP2, MECP2, RBFOX1, ZMYND8, WIPF3, RNF112, ZSCAN26, MTCL1, ROBO2, SMC3, ARHGAP20, CCSER1,
SORT1, OLFM3, TET2, RIPOR2, CNTN5, HS2ST1, ALCAM, RGS7, RYR1, UNC5D, LZTS3, DPP10, KCTD16, ATXN1, FOXP2, BTAF1, GPR137C, PLCB1, SRGAP1, DEPTOR, PER1, OSBPL3, GALNTL6, TRIM9, PPP1R2,
HTR4, SNAP25, NTRK2, RBM20, UTRN, DGKH, HS3ST4, PPM1L, INF2, HECW2, UBL3, RMDN1, GSG1L, PITPNC1, RORA, PLCL2, GALNT1, SIK3, SLC6A6, KCND2, KRIT1, RPH3A, SYT16, FOXP1, ETNK1,
ETV5, PDE1B, PPP1R37, GPM6B, ZFYVE28, PPP3CA, GABRA4, PCP4, NETO2, UBR5, SPOCK2, AP2B1, GRM5, CSMD3, PPP1R2B, PTPRS, PDE7B, CAP2, GNG7, STXBP5L, MDH1, RBM25, FRAS1, SLC22A23, SYNE1,
STOX2, NPTN, GPRIN3, ERBB4, DOCK3, DPP6, MICU1, GALNT13, PPP1R1B, TLN2, TTR, DCAF6, SCN4B, NPAS2, CYRIB, ARHGAP10, RIC8B, SPECC1, GSK3B, NTRK3, HOMER1, KCTD1, NRG3, USP7, CNR1,
LRP6, ROCK2, MARK1, TSNAX, SLC35F1, PPP4R4, ENOX1, HIP1R, KIAA0232, PCDH17, LSAMP, ACTB, SRSF5, MMP16, NDRG4, UNC13A, GRIN2A, DGKZ, PDE4D, NEGR1, SLC4A4, TCAF1, DOCK11, WWC1, CAMK2B,
RGS11, SPEG, NRCAM, ADGRB1, RYR2, TMEM191B, RBMS3, RGS20, GNAL, RUNX1T1, PHACTR1, ITPR1, SREK1, EFR3B, RABGAP1L, RBFOX2, PAK3, SPRED1, DESI1, ANKRD11, NNAT, NR4A1, P4HA1, DDX50, BCR,
PJA2, PTK7, RCAN2, LMO4, ACTN2, PDZD4, CLVS1, SPRED2, CDKL5, CTTNBP2, CNTNAP3, PLCL1, MYO9A, MAT2A, SEMA3E, HIVEP2, SH3RF3, TGFA, SFPQ, PDCD4, GABRG3, PRKACB, FUS, BRD10, CPLX2,
AREL1, ARHGAP32, UNC5C, NBEA, SF3B1, NOS1AP, KCNQ5, LRBA, TRIO, ANKRD33B, NETO1, NRG1, TRPM3, TTC19, PNISR, UBN2, R3HDM1, SYT6, TMCC1, GNAO1, PTPRN, DRD1, HAP1, DAB1, AHI1,
PBX3, TIAL1, SLC2A13, CCDC30, PLEKHA5, ARL3, SORBS2, MYT1L, CELF2, ELMOD1, AHCYL1, ZDHHC14, CACNG4, DENND1B, KMT2A, SLC44A1, GPHN, CBL, ADGRL3
